Organism: Homo sapiens
Source: Harmonizome dataset Tahoe Therapeutics Tahoe 100M Perturbation Atlas
Set type: drug perturbation
Association: gene-drug perturbation associations by differential expression of gene following drug perturbation
Measurement: gene expression by RNA-seq

Increased expression (100):
ELL2, NAMPT, IGFBP3, MYH9, ERRFI1, TRIO, EXT1, RUNX1, ZSWIM6, OGA, NRXN3, EPAS1, SP100, IMMP2L, PTPN14, PLOD2, CD44, FBXL7, ASPH, TAS2R14, EFNA5, ALK, FAM20C, HMGA2, ZNF292,
SBF2, KYNU, MAP4K4, RBM39, ANKRD11, GSE1, HNRNPA2B1, PTPRM, RBMS3, KCNMA1, PRKCA, LRBA, GBE1, FAM13A, ESYT2, EXOC4, DLG1, AGAP1, TANK, COL7A1, WWOX, VMP1, PAN3, POM121C, ITPR1,
BTBD9, ASAP1, ZNF638, MEF2A, FNDC3B, CLIP2, PTK2, PPP6R3, BLTP1, CALD1, BHLHE40, HSP90B1, HNRNPU, PIK3R3, MAML2, KDM4C, XPO1, AHNAK, ANLN, UBR5, SHB, ARHGAP35, CANX, PRELID2, HS2ST1,
CRIM1, NFE2L1, PHC2, HIVEP2, COL5A1, SLC39A14, DENND4C, APP, SMAD3, ITGA2, MICAL3, CACNA1C, PFKFB4, FNIP1, ABLIM3, SETBP1, COG5, FUS, BAZ1B, RPL11, ANO6, GPCPD1, MICAL2, XRCC6, HIPK2

Decreased expression (100):
VIM, SPARC, MT2A, TMSB10, TGFBI, GAPDH, HLA-B, F3, COL1A2, MAP1B, B2M, TIMP3, SERPINE1, TMEM158, COL1A1, STC1, HLA-A, FTL, LDHA, TAGLN2, POTEF, HLA-C, PDE4D, PTN, MYADM,
MARCKS, NDRG1, ITGA5, LGALS1, TENT5A, RAP1B, ANKRD28, CALU, ERO1A, LIMS1, PDIA3, PPDPF, CTSD, UBC, GLG1, LMNA, CAV1, CCNI, RPL23, CALM1, ENO1, TIMP2, CXCL8, TFPI, TM4SF1,
GNB2, TPI1, SOD2, CLINT1, RPS4X, IFIT2, SEC61G, DYNC1LI2, IL6, COL5A2, LRRFIP1, FTH1, CTNNA1, LAMB3, S100A9, PFN1, PLOD1, PRSS23, SCARB2, CIRSR, HDAC9, GOLGA4, YIPF5, CSDE1, PDIA6,
RPS5, H3-3B, RBPJ, PDLIM5, SEC24D, TMEM123, IKBIP, CYB5R3, CDH13, MT1X, LOX, BCAT1, UGCG, P4HB, RND3, CADM1, TMBIM6, PABPC1, FLOT1, DCAF7, IFIT3, RPS21, TPM2, MAP1LC3B, TAOK3

Set: Cloxacillin (sodium)_SW 1088
Cloxacillin (sodium) perturbation in SW 1088 cell line (Tahoe Therapeutics)
